# Egfr Mek Signature Datasets GSE59765 1

Organism: Homo sapiens
Source: Enrichr library RNAseq Automatic GEO Signatures Human
Set type: genes differentially expressed between conditions of a GEO RNA-seq study

Up-regulated or higher (250):
TUBA1C CYP1B1 SPINK5 BUB1B S100A9 CCNB1 PLK1 AP5B1 ELF3 KRT87P EXO1 FEN1 LITAF FBXO32 CTSC FABP5 CFI FN1 MACC1 PSMC3 GDPD3 CDCA2 KIF2C TRIP13 SACK1A
CKAP2 SLC39A8 PSMD11 FAM20C DHRS3 LPCAT1 PSMD2 RBL1 KIF11 KIF23 NRIP1 TOP2A TACC3 BMAL2 FANCI TAGLN AKR1B10 NDC1 MGLL STIL NFE2L2 CENPE AURKA FAM111B KLK10
CALR TTK RFC2 DMKN CRYBG2 TNFRSF10D RBM47 SPC25 CDK1 KRT7 TPX2 POLR3G TICRR HES2 KLK5 SAMD11 PSMB2 MIA2 AKR1C3 CD14 MYBL2 GPR68 ERRFI1 DEPDC1 GTSE1
SGO2 CENPA CDC25A FOXM1 TNC GBP6 NUF2 CCL20 ANXA1 EMP2 KLF10 TNFSF10 ATAD2 CA12 KRT85 FYB1 TUBB RRM1 DDIAS PCLAF KRT13 PYGL CEP55 ID3 TUBA1B
EPGN IL1A ID2 CTC-518B2.8 CA2 PDIA3 STEAP4 LRRC59 HJURP DLGAP5 PSMD14 HSPA5 SERPINB4 OLR1 ADAMTS15 UBE2T DIAPH3 CLDN7 SIPA1L2 PLAA SLC44A2 SERPINB2 COXFA4L3 MLLT11 XBP1
RNF145 ZWINT MCM7 UBASH3B GPD2 PSMC1 ACAA2 TRIM16L KLK7 NCAPG BHLHE40 CCDC71L TM4SF1 KLK8 CDKN3 AQP3 GLTP DCBLD1 MALL HMMR SPINK6 RHOBTB3 SMAD6 DSCC1 NCAPH
MELK GPX2 NQO1 KIF14 CCNB2 SACK1D POLA2 SPRR1B CKAP2L TUBB3 ZWILCH B4GALT5 ALDH1A3 BUB1 UGCG RARRES1 KIF20A PSMD12 A2ML1 PVR HAS3 KRT80 ID1 KLK14 KANK4
CXCL8 HBEGF IER3 LRATD1 GCLM GRHL1 SERPINB3 SHCBP1 NCOA7 PI3 CPT1A IVL TINAGL1 BCL3 SMC4 KPNA2 ITGB6 BDKRB1 CRABP2 SULT2B1 ZSCAN31 CLSPN NIPAL4 FANCA HSP90B1
TUBA4A S100A8 SPTSSB RAI14 PROM2 HELLS CCNA2 KRT81 SERPINB1 KNSTRN GINS4 SRPX2 FKBP4 OVOL1 FAP ENTPD7 ALPP JPT1 B4GALNT1 DNMT3B FST NCAPG2 CALU SLPI RRM2
IGFL1 IGFBP3 PSMC2 PRC1 ESCO2 ICAM1 PCDH1 VCP SLC25A32 PSMD1 ARHGAP11A MARK1 THBD MYH14 SEL1L3 LAMC2 NOTCH3 SLC16A14 TXNRD1 SPDL1 IL1B CCNF AKR1C2 AMIGO2 SCEL

Down-regulated or lower (250):
SCD, PCDH9, DLK2, TMT1A, MAPKAPK2, GPT, TSPYL2, UNC5B, BLCAP, PCYT2, DAPK1, PHLDB1, TXNIP, TSHZ2, PDE4DIP, CLU, ZNF395, GM2A, ZBTB16, DGLUCY, PPL, AXL, ALDH7A1, MMP7, NR1H3,
DHCR7, ORAI3, PEX11B, AXIN2, PLEKHA6, RIGI, PITPNM3, KRT5, KCTD12, FKBP5, DNAJC4, ITGA10, ANKRD33B, ANKRD10, NID1, MACROD1, PRRC2B, SULF2, KRT8, PLCD3, DLG5, TRNP1, KDR, STAT2, CELSR3,
LIX1L, IDI1, IFI44, ADCY9, PARP6, FLOT2, KRT6C, ZBTB22, ETS2, TIMM10B, ALDH4A1, PLP2, BCL6, CD82, SSBP2, TREM2, SCNN1G, EDN2, CCDC146, ENTPD2, LDLRAD3, ABC13-47488600E17.1, ABAT, ACADSB, FDFT1,
PEG10, TP53INP1, IAH1, FLRT3, GNAO1, RACK1, TSC22D1, MTCL1, PKP1, C8orf58, RCOR3, SELENBP1, KRT14, ZBTB7C, PRODH, SDCBP, RASA3, H6PD, CAV1, HSPA1A, ERGIC1, EML2, COL17A1, STARD13, LY6K,
TNS3, AHNAK2, FASN, IFFO2, TGFBR3, AHCYL2, FADS2, HCFC1R1, PAQR7, MVK, C3, INSIG1, KRT16, LGR6, IL6R, TSC22D3, MAFB, TNS1, IFIT2, KCNB1, WDR1, LYST, BIRC3, RSAD2, ZNFX1,
OASL, ATF3, PLIN4, PRICKLE1, GAA, LSS, IFI44L, ACSS2, DSEL, EIF4A2, IFIT1, IFIT3, TMEM120A, SDC3, CLCN6, VIM, DNER, ANXA8, ST6GALNAC2, MSLN, KCTD11, PSAT1, APOBEC3C, EPHB6, SREBF1,
EMP3, CCND2, FGF1, HTRA1, RABL2B, SAMD5, QPCTL, MAF, ALDH6A1, EID1, JRK, RPL13A, CRIM1, KCNIP3, EGFR, ASS1, TOB1, CCDC78, PAPLN, AC007325.2, DDX60, PSAPL1, S100A4, FDXR, NPIPA1,
SLIT3, LAMB2, VGLL3, PDLIM2, CDK18, COL4A5, DOCK4, DDIT4L, GPNMB, AJUBA, MAP1B, PDGFA, MVD, GLUL, ALDH3B1, SOX12, BTG1, SFTPD, MSMO1, LPIN1, CRTAP, EDN1, PODXL, WBP1, WNT4,
CYGB, AMOTL2, BTG2, SORL1, CTDSP2, ISG15, SREBF2, RAB7B, IGFBP5, DGKA, KRT17, MYORG, TCP11L1, SPARCL1, CYBRD1, FADS1, OAS2, THRA, ACTG1, CPA4, ARL4C, SLC27A1, ABCG1, LDLR, CXCL14,
TPP1, TM7SF2, TBC1D5, SOX6, SLC2A1, ANPEP, ST8SIA1, APBB2, MATN2, RETSAT, DENND3, FOXO3, PTGER2, COL4A6, PIK3R1, MARVELD1, SUGCT, SIRT2, SLC25A23, PTK2B, ACLY, KIAA0040, COL6A1, CDH13, SLC39A13

Study: GSE59765
